# Uuo Renal Players Diseases GSE79443 1

Organism: Mus musculus
Source: Enrichr library RNAseq Automatic GEO Signatures Mouse
Set type: genes differentially expressed between conditions of a GEO RNA-seq study

Up-regulated or higher (250):
Kbtbd11, Ca9, Trabd2b, Podn, Cyp2d12, Gm6300, Prok1, Chst7, 4930556J24Rik, Nalcn, Bco2, Cntnap5a, Trim63, Cidea, Mrnip, Ttc39c, Pon1, Gm6034, Fcamr, Ces1e, Colgalt2, Slc25a25, Folr1, Tmtc1, Fitm2,
Ca4, Aacs, Hrg, Afmid, Cidec, Zmynd10, Faah, B3galnt1, Scn4b, Ces2h, Tmem278, Ankrd65, Chn2, Pde6a, Ift122, Epm2a, Ksr2, Cldn18, Timp4, Mtmr10, Katnb1, Cym, Aqp11, Anxa13, Snx31,
Sfxn5, Aoah, Mvk, Arhgap10, Cd300lg, Degs2, Gm6293, Gm38303, Map3k7cl, Hsd17b11, Ddah1, Slc25a42, Slc5a6, Hsf2bp, Acp3, Tmprss9, Paqr7, Vwa1, Slc2a9, Gm13669, Galnt14, Ovol1, Slc67a2, Lrrc52, Dnase1,
Col19a1, Ell3, Tm4sf4, Fndc9, Phyhip, Slc4a1, Tm7sf3, Slc30a2, Cers6, Ugt1a6b, Fhl1, Sucnr1, D2hgdh, Ca14, Glis1, Astn1, Hmcn2, Amt, Pex5l, Cfd, Abca4, Tnfaip8, Cyp2e1, Neu2, Cyp4f15,
Csgalnact1, Npy1r, Proz, Fads6, Trappc9, Cckar, Tmem139, Slc22a28, Smarca2, Nxpe3, Ppm1l, Adipoq, Dhtkd1, Angptl7, Sypl2, Vps8, Hpd, Plscr4, Myl6b, Igfbp5, Gm7993, Gpx6, Slc12a6, Perm1, Mettl8,
Mylk3, Cndp1, Slc22a26, Tmem26, Dnajc6, Slc5a2, Cmtm6, Kcng1, Rtp3, Plin1, Lrrc3, Itih2, Pzp2, Gpr179, Dpys, Ido2, Shpk, Grin2c, Adrb2, Ryr2, Col6a6, Hcar1, Mturn, Ppp1r16b, Cyp2d26,
Klf15, Etnppl, Ces1g, Sost, Smcp, Ttbk1, Fbxo7, Fmo5, Hmgcr, Apom, Fmo3, Klhl3, Nkx3-1, Cyp2j13, 9030619P08Rik, Slc46a3, Pex11b, Henmt1, Acot11, B4galt5, St8sia1, Spata31e3, Ak4, Slco1a4, Tbc1d13,
Sec14l3, Plekhb2, Hlf, Ncbp1, Foxf2, Slc29a3, Reln, Rxra, Gnmt, Gm4956, Wscd2, Cyp4f14, Agps, Dhrs1, Tmem120b, Fbxo9, Aldoc, Duox1, Osbp2, Chrna4, Nccrp1, Ubiad1, Ca3, Lrrc66, Ppt2,
Acad12, Tyw3, Cyb5d2, Atp4a, Mogat2, Bcar3, Cyp2b10, Fbxo40, Pvalb, Gm43158, Slc26a1, Dusp15, Slc28a1, Dcst1, A630076J17Rik, Slco1a1, Slc34a3, Pcsk6, Castor1, Adamts15, Macrod2, Slc52a3, Rpusd3, Thrsp, Sh3bp5l,
Ces2b, Tnn, Gm1123, Pdzrn3, Cndp2, Afap1l1, Cyp4a32, Ccl28, Aifm3, Fkbp5, Lpin1, AI481877, Mfsd2a, Tbx10, Rph3a, Trarg1, Gm5475, Lztr1, Frmpd3, Zc2hc1c, Esrrb, Myo5a, Odc1, Tlr12, Sectm1b

Down-regulated or lower (250):
Ccnb1, Mns1, Ttk, Parpbp, Cenpe, Kif11, Cdc7, Kif14, Fancd2, Rad51ap1, Trip13, Incenp, Ncapg, 2700099C18Rik, Cdc20, Kifc1, Top2a, Gtse1, Gm8127, Kif20a, Cenpa, Mcm3, Zfp820, E2f8, Cep55,
Mki67, Aldh18a1, Gc, Mal2, Zwilch, Rad51, Mcm4, Zfp429, Racgap1, Sgo2a, Ywhah, Irf9, Traip, Aurkb, Havcr1, Cdkn3, Arhgap11a, Aard, Sgo1, Shisa4, Treml6, Donson, Fen1, Asf1b, Shcbp1,
E2f1, Serp2, Clu, Aurka, Ssbp4, Kif23, Mcm5, Aspm, Tacc3, Pbk, Gm17174, Nuf2, Ccnf, Dppa1, Npm1, Rbm3, Chtf18, Melk, Tpx2, Hells, Cenps, Chek1, Plk4, Rgs2, Pgbd5,
Mtfr2, Rad54l, Nsl1, Aunip, Pif1, Ube2c, 2610318N02Rik, Esco2, Exo1, Kif6, Herc6, Bard1, Gvin-ps5, Ska3, Mthfd2, Eno2, Clspn, Gm20706, Cdca3, Cfap47, Uhrf1, Cenph, Stil, Psrc1, Nanos1,
Tubb2a, Plp2, Tubb5, Mmp27, Cdc25b, Birc5, Hyls1, Gm9732, Nusap1, Cenpf, Sack1d, Foxm1, Ckap2, S100a14, Mxd3, Smtnl2, Depdc1a, Cenpn, Pcna, Eif1a, Birc2, Efcab11, Acod1, Pclaf, Pole,
Lhx2, Zfand4, Diaph3, Spc24, Ncaph, Spp1, Gm6548, Nrm, Wfdc2, Chaf1b, Adora2b, Smc4, Troap, Tubb2b, Knstrn, Tcf19, Trim59, Ccnb2, Ndc80, Smc2, Ezh2, Kif22, Kif18a, Cdca5, Krt4,
Rbmyf7, Mis18a, Rad54b, Ticrr, Tceal9, Prr11, Ier3, Lcn2, Spdl1, Etv4, Dscc1, Cp, Dcdc2a, Dtl, Lgals3, Bub1, Ncapd2, Knl1, A4galt, Pkmyt1, Togaram2, Prim1, Cfap221, Lig1, Rrm2,
Eme1, Tk1, 1700024B05Rik, Ska1, Ddias, Dbf4, Kif4, Mt2, Cdca8, Trpv6, Sapcd2, Brca1, Lrr1, Sorbs2, Kif18b, Gins2, Mms22l, Kif2c, Map3k1, Pimreg, Arg2, Ckap2l, Mybl1, Icam1, Cenpm,
Ptp4a1, Lmnb1, BC030867, Fanci, Ube2t, Cdc25c, Tedc1, Anln, Cdc6, Stmn1, Ankle1, Kel, Kif15, Gbp6, Mastl, Serpina7, Rbbp8, Plk1, Frk, Bub1b, Cenpi, Dlgap5, Fignl1, Cdca2, Cdk1,
Cenpk, Hmmr, Ncapg2, Mis18bp1, Ccne1, Gbp3, Ccdc18, Espl1, Hat1, Atad2, Fam111a, Kctd1, Ung, Ccna2, Hmgb2, Zfp52, Tasl2, Iqgap3, Cks1b, Bora, Rtkn2, Mad2l1, Cenpw, Prc1, Cstb

Study: GSE79443
